Olanzapine_KATO III
Homo sapiens, Harmonizome dataset Tahoe Therapeutics Tahoe 100M Perturbation Atlas

Olanzapine perturbation in KATO III cell line (Tahoe Therapeutics)

Set type: drug perturbation
Association: gene-drug perturbation associations by differential expression of gene following drug perturbation
Measurement: gene expression by RNA-seq

Increased expression (100):
LMO7, SPTBN1, MYOF, CD55, SEPTIN9, TJP1, EZR, EMP1, PTPRK, NEDD4L, CEMIP, ITGA2, SMAD3, CAPN8, NCEH1, ACTN4, GMDS, ASPH, TNFRSF21, ANXA2, GDA, GPRC5A, AKAP13, MYH9, PLEC,
FNDC3B, BCL2L1, LAMA4, CTBP2, MYO1E, ZSWIM6, CYP3A5, SH3RF1, CTNNB1, MPRIP, RNF213, FLNA, ANXA11, ST14, ATXN1, AHR, INTS6, MBNL1, MACC1, APLP2, SPTAN1, FAT1, ECT2, POF1B, SLC20A2,
SLC38A2, FLNB, UBASH3B, EXT1, MCU, DOCK5, ASAP2, ATF7IP2, EFNB2, CATSPERB, DSPP, RBM47, SNX9, OSBPL10, FGFR2, FBXO11, RCOR1, LPP, SGMS2, PDLIM5, MGAT5, CRIM1, LIPH, MACF1, MBNL2,
SLCO1B3-SLCO1B7, EPS8, CTNND1, PCSK5, KRT18, MYO5B, BAIAP2L1, GALNT5, DST, TGFA, CYSTM1, MED13, MCL1, RASEF, CMIP, PTPRN2, WWOX, SLC7A11, UBE2H, VCL, EFNA5, ARHGAP26, STK24, OGDH, PPP1R15A

Decreased expression (100):
- NPSR1 (neuropeptide S receptor 1)
- HSP90B1 (heat shock protein 90 beta family member 1)
- PTMA (prothymosin alpha)
- RPS6 (ribosomal protein S6)
- GAPDH (glyceraldehyde-3-phosphate dehydrogenase)
- RPL35A (ribosomal protein L35a)
- PDIA3 (protein disulfide isomerase family A member 3)
- TMSB10 (thymosin beta 10)
- FTL (ferritin light chain)
- POTEF (POTE ankyrin domain family member F)
- AGR2 (anterior gradient 2, protein disulphide isomerase family member)
- TPT1 (tumor protein, translationally-controlled 1)
- RPS25 (ribosomal protein S25)
- WDR45B (WD repeat domain 45B)
- GOLGA4 (golgin A4)
- EIF1 (eukaryotic translation initiation factor 1)
- S100A6 (S100 calcium binding protein A6)
- RPLP1 (ribosomal protein lateral stalk subunit P1)
- RPS8 (ribosomal protein S8)
- P4HB (prolyl 4-hydroxylase subunit beta)
- PABPC1 (poly(A) binding protein cytoplasmic 1)
- P4HA1 (prolyl 4-hydroxylase subunit alpha 1)
- B2M (beta-2-microglobulin)
- NDRG1 (N-myc downstream regulated 1)
- RPS3 (ribosomal protein S3)
- RPL23 (ribosomal protein L23)
- RPL19 (ribosomal protein L19)
- GARS1 (glycyl-tRNA synthetase 1)
- RPS19 (ribosomal protein S19)
- RPL34 (ribosomal protein L34)
- PGK1 (phosphoglycerate kinase 1)
- SLC38A1 (solute carrier family 38 member 1)
- HLA-A (major histocompatibility complex, class I, A)
- ZNF292 (zinc finger protein 292)
- TMEM123 (transmembrane protein 123)
- S100A9 (S100 calcium binding protein A9)
- FTH1 (ferritin heavy chain 1)
- TAX1BP1 (Tax1 binding protein 1)
- GFPT1 (glutamine--fructose-6-phosphate transaminase 1)
- PDIA6 (protein disulfide isomerase family A member 6)
- VEGFA (vascular endothelial growth factor A)
- RAB6A (RAB6A, member RAS oncogene family)
- RPS12 (ribosomal protein S12)
- ERO1A (endoplasmic reticulum oxidoreductase 1 alpha)
- HSPD1 (heat shock protein family D (Hsp60) member 1)
- RBCK1 (RANBP2-type and C3HC4-type zinc finger containing 1)
- KPNB1 (karyopherin subunit beta 1)
- RPL26 (ribosomal protein L26)
- ATF5 (activating transcription factor 5)
- RPL12 (ribosomal protein L12)
- RPS16 (ribosomal protein S16)
- EIF2S2 (eukaryotic translation initiation factor 2 subunit beta)
- ZCCHC7 (zinc finger CCHC-type containing 7)
- KDM3A (lysine demethylase 3A)
- RPL36A (ribosomal protein L36a)
- RPL37A (ribosomal protein L37a)
- RPS29 (ribosomal protein S29)
- PKM (pyruvate kinase M1/2)
- KMT2E (lysine methyltransferase 2E (inactive))
- ENO1 (enolase 1)
- RPS21 (ribosomal protein S21)
- HM13 (histocompatibility minor 13)
- MINDY2 (MINDY lysine 48 deubiquitinase 2)
- DSTN (destrin, actin depolymerizing factor)
- ITGB4 (integrin subunit beta 4)
- CHCHD2 (coiled-coil-helix-coiled-coil-helix domain containing 2)
- RPL9 (ribosomal protein L9)
- PPDPF (pancreatic progenitor cell differentiation and proliferation factor)
- RPS27A (ribosomal protein S27a)
- RPS13 (ribosomal protein S13)
- AKAP9 (A-kinase anchoring protein 9)
- RPL11 (ribosomal protein L11)
- THOC2 (THO complex subunit 2)
- FAM13A (family with sequence similarity 13 member A)
- HSPA5 (heat shock protein family A (Hsp70) member 5)
- ZMYND8 (zinc finger MYND-type containing 8)
- TAF1D (TATA-box binding protein associated factor, RNA polymerase I subunit D)
- RPL8 (ribosomal protein L8)
- RPS17 (ribosomal protein S17)
- CDK6 (cyclin dependent kinase 6)
- COG5 (component of oligomeric golgi complex 5)
- RPS24 (ribosomal protein S24)
- CBX3 (chromobox 3)
- DEK (DEK proto-oncogene)
- RPL31 (ribosomal protein L31)
- NEDD9 (neural precursor cell expressed, developmentally down-regulated 9)
- RPS11 (ribosomal protein S11)
- RPS27 (ribosomal protein S27)
- EPCAM (epithelial cell adhesion molecule)
- RPS20 (ribosomal protein S20)
- PPARG (peroxisome proliferator activated receptor gamma)
- RPL5 (ribosomal protein L5)
- RPLP0 (ribosomal protein lateral stalk subunit P0)
- SCD (stearoyl-CoA desaturase)
- S100P (S100 calcium binding protein P)
- MAP1LC3B (microtubule associated protein 1 light chain 3 beta)
- HLA-B (major histocompatibility complex, class I, B)
- SETD5 (SET domain containing 5)
- RBPJ (recombination signal binding protein for immunoglobulin kappa J region)
- NUPR1 (nuclear protein 1, transcriptional regulator)
